Organism: Homo sapiens
Source: Harmonizome dataset LINCS L1000 CMAP Signatures of Differentially Expressed Genes for Small Molecules
Set type: small molecule perturbation
Association: gene-small molecule associations by differential expression of gene following small molecule perturbation
Measurement: gene expression by L1000 assay

Increased expression (86):
KLK11, CYB5A, FGG, RHOQ, H2AC25, SSBP2, HSD17B7, CEACAM5, ERG28, IRS1, GRN, LSS, PLPP3, TSC22D3, DHCR7, CLDN18, ENPP2, COMT, S100A12, HMGCR, TMEM97, GATA6, ACAT2, DAPK1, SERPINB5,
FDPS, SELENOP, ZSCAN18, FOXD1, NEAT1, 1060P11.3, ID4, MT1F, SULT1C2, MSMO1, LGALS2, CCNG2, PLCB1, LDLR, TMEFF1, STON1, GULP1, IDI1, FLRT3, TIMP3, SFTPB, STXBP1, FDFT1, INSIG1, KLK10,
H2BC8, LYRM1, HMOX1, HMGCS1, SLC4A4, GPX3, SFTPC, CYP51A1, SCD, EBP, TM7SF2, PHYH, KLK12, MAP4K4, EFNB2, GAS6, PTN, S100A14, BACE2, ETV1, FOXO4, ANXA10, HSD17B11, CHI3L1, FADS1,
SOX4, GLS, MTSS1, BCL11A, CD55, TNS3, SQLE, MME, ADIRF, ITGBL1, LPIN1

Decreased expression (53):
- ARHGDIB (Rho GDP dissociation inhibitor beta)
- ATAD2 (ATPase family AAA domain containing 2)
- AZGP1 (alpha-2-glycoprotein 1, zinc-binding)
- BNIP3 (BCL2 interacting protein 3)
- CBR3 (carbonyl reductase 3)
- CD69 (CD69 molecule)
- CDC25A (cell division cycle 25A)
- CDC6 (cell division cycle 6)
- CENPU (centromere protein U)
- COL5A1 (collagen type V alpha 1 chain)
- CTSZ (cathepsin Z)
- CXCL8 (C-X-C motif chemokine ligand 8)
- DEGS1 (delta 4-desaturase, sphingolipid 1)
- DLX2 (distal-less homeobox 2)
- DNAJC9 (DnaJ heat shock protein family (Hsp40) member C9)
- DTL (denticleless E3 ubiquitin protein ligase adapter)
- E2F2 (E2F transcription factor 2)
- ERGIC2 (ERGIC and golgi 2)
- FEN1 (flap structure-specific endonuclease 1)
- GBP1 (guanylate binding protein 1)
- GNA11 (G protein subunit alpha 11)
- GOLT1B (golgi transport 1B)
- GPI (glucose-6-phosphate isomerase)
- HAT1 (histone acetyltransferase 1)
- HLA-DQA1 (major histocompatibility complex, class II, DQ alpha 1)
- KRT7 (keratin 7)
- LIG1 (DNA ligase 1)
- MCM3 (minichromosome maintenance complex component 3)
- MCM4 (minichromosome maintenance complex component 4)
- MELK (maternal embryonic leucine zipper kinase)
- MYBL2 (MYB proto-oncogene like 2)
- MYCBP (MYC binding protein)
- PADI2 (peptidyl arginine deiminase 2)
- PCNA (proliferating cell nuclear antigen)
- RECQL (RecQ like helicase)
- RRM1 (ribonucleotide reductase catalytic subunit M1)
- RRM2 (ribonucleotide reductase regulatory subunit M2)
- SFRP1 (secreted frizzled related protein 1)
- SHCBP1 (SHC binding and spindle associated 1)
- SLPI (secretory leukocyte peptidase inhibitor)
- SNRPA1 (small nuclear ribonucleoprotein polypeptide A')
- SRSF2 (serine and arginine rich splicing factor 2)
- STK10 (serine/threonine kinase 10)
- STMN1 (stathmin 1)
- TACSTD2 (tumor associated calcium signal transducer 2)
- TBX3 (T-box transcription factor 3)
- TNFAIP3 (TNF alpha induced protein 3)
- TRIP13 (thyroid hormone receptor interactor 13)
- TUBB2A (tubulin beta 2A class IIa)
- TUBG1 (tubulin gamma 1)
- TYMS (thymidylate synthetase)
- USP1 (ubiquitin specific peptidase 1)
- ZWINT (ZW10 interacting kinetochore protein)

Gene set: BRD-K04887706_AKT-inhibitor-1-2_HS578T_24_h_10_um
